Set: BRD-K05041614
Species: Homo sapiens
Database: Harmonizome dataset LINCS L1000 CMAP Chemical Perturbation Consensus Signatures
Set type: small molecule perturbation
Association: gene-small molecule associations by differential expression of gene following small molecule perturbation
Measurement: gene expression by L1000 assay

Increased expression (259):
PYCR1 TMCO1 KSR1 PSMB1 PMM2 TAL1 ESM1 TESPA1 SLC1A6 CEP70 HMGCL DRAP1 CISD1 MMRN2 GYPE ASPSCR1 HIGD1B FAT1 FOXK2 ENPEP MRPL12 TBCE ZNF702P DUS1L NOTCH4
CYP2A13 MYH4 YIF1A TRAM2 COQ9 CAV2 RAC3 DNAJC11 GYPB ADGRF5 ADAM9 PRAMEF11 DDX1 CER1 FGF20 CD46 DDO HMBS CDC50A TSPO2 MTSS2 RBM17 WRAP73 PRDM9 VIPR1
NECAP2 SLC29A2 QPRT PCYT2 ANGPT1 SSTR5 PTCD3 MCCC1 PELO CYP4B1 NPPB CDK4 HOXA5 WSCD2 EIF2B5 TUB IPO9 GOLGA2P5 TSPAN12 PTPRB SAC3D1 EMP2 CNGB3 LEPROT FGF5
NKX2-1 TUFM TEX13A MPO CHI3L2 S100A5 LRP2 FLT1 UROD MRPL9 ARL5A RARS1 SLC66A1 NIN NARS1 SAA3P CAVIN2 DNAJC9 RFXANK SLC52A1 E2F6 CLPB TARBP2 HAS2 POLR1F
NECAP1 GBX2 FGF3 TFRC EMC1 MECR KL NEU3 PPT1 SPEG NDUFS2 FNBP1L GOT2 NFIX FGF23 PA2G4 FLRT3 S1PR2 SRSF7 NPEPL1 GPR50 ATF6 KCTD20 HOXB9 TRO
ANOS1 GSTM4 CDH3 COPZ1 MLYCD UBA7 LINC00939 CC2D2B GPR32 POU3F4 AMELY KEL PLSCR1 TNFSF15 BMP6 DNMT1 METTL22 LINC01565 ARHGEF15 FSTL4 RGSL1 DCPH1 PPARA ACSF2 HDAC2
SRP9 TLX1 SLC25A10 EEF2KMT GPR4 DLAT DERA TRMT61B TRIM46 HSD17B10 GLP1R CADM4 GLYR1 UPK2 EIF2B3 TM7SF3 NSFL1C RAD23A TNFRSF12A LAMP3 CST1 MMP16 GJA1 ICAM4 SOSTDC1
LRP6 NKX3-2 ANXA1 RUNX2 MRPL35 PECR DAPK2 TIMM8A SAE1 TFDP2 HGS DCAF13 UBIAD1 MRM1 KLHL1 SPINT2 SNX13 TSN POLR2H SMARCA1 LRRN2 TRMT1 CD2BP2 PCDH1 MCFD2
DRG1 RMND1 RNF14 MYCN KCNS3 HTR5A ARMCX4 VEGFA ETF1 AOC4P PARP2 PHAF1 TAF1C LASP1 SIRT7 CYB5A RHAG MGAT5 CTDSP2 MTA2 PIGQ RASIP1 EPCAM RPLP0 SORCS3
UGGT1 JCAD METTL17 ADK TBC1D22B AQP4 TIMM17A ZNF710 SERP1 NAA15 CTSZ IMMT DKK4 LRRC61 FABP6 VSX1 MSX2 GIPC1 KANK3 SPAG8 LPAR6 PSMB6 PTPN14 MAP7D3 PSMD2
PSME2 CIAO1 PDK1 LDHB LTA4H OTUD7B ANAPC13 LINC00652 ZNF385D

Decreased expression (250):
TSPAN8, EIF3F, CYP2C18, SNHG32, KLRK1, GAS7, CLEC2D, SEC14L5, MAFB, ARAP2, RNMT, TBX21, CRYBG3, TNFRSF9, HLA-DRB1, MYRF, GAS1, CBLB, TUBB4A, TFF3, C1S, PNMA1, TMEM50A, CXCL12, CNP,
RPL14, CD19, PDCD4, COL1A1, CCNG2, CDO1, MUC5B, ZNF536, SEMA4D, CRISPLD2, FNBP1, PRKCB, SPOCK1, KPLCE, PDIA2, TCL1A, HSD17B2, CYP2C9, IMPDH2, PDE4DIP, IL18, SRD5A1, SRPK2, SNAP91, ARL14,
TRAPPC10, KYNU, EEF1D, ABCA2, USP22, TTR, CD79A, LMTK1, POPDC3, TUT7, KIF21B, FBLN1, PTGDS, F3, ANK2, SMS, SETD2, B3GALT4, PPP2R2B, LDB3, TMEM11, SERPINF1, NSG1, SV2B, CLEC11A,
SLIT2, DCLK1, ANXA10, KIF5C, PLCL2, IL2RG, SPIB, STMN2, FA2H, SLA, NOP53, CCR7, GNB5, FOLH1B, GRB10, NACAD, ZNF217, CCL22, DNAH17, RELN, BRD3, TOB2, GLT8D2, PTPN22, SLCO4A1,
GSTM5, COL6A1, CDKN1C, TCAF1, MAGI1, IL2RA, LGALS4, CES1, ISLR, PLP1, GZMK, GPM6B, NPY, SH3GL2, FARP2, DES, NAAA, PSPC1, PLA2G2D, FRYL, KLRD1, CHIC2, BICRAL, LCE2B, SCN3B,
APOD, MXRA7, SOX10, FXYD1, TGM3, KCNAB2, IL10RA, ABCA8, CD160, GPR171, BACH2, RPL36, NBL1, CCP110, PSEN1, KLHL41, SLC26A3, SH3GL3, C1R, CADPS, CH25H, ITIH2, ZCCHC24, TSC22D2, CACNA1H,
KLRG1, STAT4, UBXN2B, PIK3CD, CHGA, TOX3, NKAPD1, ITK, ANKRD10, SLCO1A2, TMEM164, SFRP4, SLAMF7, LAMP5, BEST1, BRD1, MYO1E, LOC283683, ANK3, MAEA, DPYSL4, NPC1L1, MS4A1, SPATA2, GJB1,
CD84, AKT3, PRKACB, NOTCH2NLA, TFF1, LILRB2, CSF1R, MYL2, CYP1B1, MYBPC1, UGT2B15, HCK, PTPRH, UQCRB, PCDH8, CCNI, PAX5, ADGRG2, PAK3, DAAM2, CEACAM7, NXPE3, HLA-DRA, SERPINA4, GNAO1,
ATG13, APOC2, THSD4, C2orf72, CYP3A5, SOX9, RPS25, R3HDM2, PPM1D, ARHGAP26, NIPBL, CCNA1, ATP8A1, LAMA2, MAGEL2, MAG, RPS16, PDS5A, SAYSD1, AMPH, DCN, EP400, MEAF6, TLK2, CAPN6,
ZNF189, ZEB2, PTDSS1, GRM6, CADM3, GAS2, TAC1, MOG, PRDX1, ZKSCAN1, ITIH1, MYT1L, P2RY10, HBP1, TRRAP, FAM13B, GPR137B, RB1CC1, POLA1, BCAS1, CEP15, TPD52, KIAA0930, AP1S2, SACS
